Gene list: LJP007 A375 24H-dacomitinib-10
Species: Homo sapiens
Database: Enrichr library LINCS L1000 Chem Pert
Set type: genes differentially expressed after treatment with a drug or compound
Resource: https://clue.io/

Up-regulated or higher (120):
ALOX5 ARHGEF12 ASNS ASS1 ATF3 ATP2A2 ATP2B1 BEX4 BMERB1 BTG2 BZW2 C14orf132 CCND2 CD55 CD99 CFD CFLAR CHAC1 CHI3L1 CITED2 CLEC11A COBL COL1A1 COL4A5 CPE
CRISPLD2 CYP51A1 DCN DOK5 EDNRA EED EGFL6 EMP1 ERG28 ETS2 EXPH5 EYA2 F13A1 FADS1 FBLN1 FGF9 FGG FMOD FRY GABBR2 GALNT3 GLUL GPATCH8 GPNMB GPRASP1
GREM1 GSTA4 GUSBP3 HBB HMGCS1 HMOX1 ID4 IDH1 IGHD IGHM IGKV1-5 IGKV3-20 IGLJ3 ITM2A KRT19 KYNU LCN2 LMO3 LSR LTBP1 LY96 MAN1A1 MEF2C MEIS1 MMP11
MMP12 MSMO1 MUC5B MXRA5 NEAT1 NMRK1 NUPR1 P2RX4 PDLIM5 PHIP POSTN PTN RAB25 RAB2A RHOBTB3 RPL39L RRP12 RRS1 RUNX1T1 S100A8 S100A9 SEL1L3 SERPINA1 SERPINB9 SH3YL1
SORBS1 SQLE SQSTM1 SRGAP3 STEAP1 SULF1 SULT1A1 SUSD4 SVIL SYNE3 TBC1D9B TCF4 TMEM158 TMEM35A TSC22D3 TSPAN7 USP34 VCAN XIST ZDHHC11

Down-regulated or lower (75):
- ADIRF (adipogenesis regulatory factor)
- AKR1C3 (aldo-keto reductase family 1 member C3)
- ALCAM (activated leukocyte cell adhesion molecule)
- AMIGO2 (adhesion molecule with Ig like domain 2)
- ANXA3 (annexin A3)
- ATP1B1 (ATPase Na+/K+ transporting subunit beta 1)
- ATP1B3 (ATPase Na+/K+ transporting subunit beta 3)
- AZGP1 (alpha-2-glycoprotein 1, zinc-binding)
- BST2 (bone marrow stromal cell antigen 2)
- CA12 (carbonic anhydrase 12)
- CA2 (carbonic anhydrase 2)
- CDC25A (cell division cycle 25A)
- CDC42 (cell division cycle 42)
- CIRBP (cold inducible RNA binding protein)
- COASY (Coenzyme A synthase)
- CSE1L (chromosome segregation 1 like)
- CXCL14 (C-X-C motif chemokine ligand 14)
- DNAJB6 (DnaJ heat shock protein family (Hsp40) member B6)
- EIF3B (eukaryotic translation initiation factor 3 subunit B)
- ENO1 (enolase 1)
- ENPP2 (ectonucleotide pyrophosphatase/phosphodiesterase 2)
- ERBB3 (erb-b2 receptor tyrosine kinase 3)
- FIS1 (fission, mitochondrial 1)
- FSTL1 (follistatin like 1)
- GABRE (gamma-aminobutyric acid type A receptor subunit epsilon)
- GALNT6 (polypeptide N-acetylgalactosaminyltransferase 6)
- GPX3 (glutathione peroxidase 3)
- HDGFL3 (HDGF like 3)
- HEY1 (hes related family bHLH transcription factor with YRPW motif 1)
- HPRT1 (hypoxanthine phosphoribosyltransferase 1)
- HSPA8 (heat shock protein family A (Hsp70) member 8)
- HSPD1 (heat shock protein family D (Hsp60) member 1)
- IFRD2 (interferon related developmental regulator 2)
- IGF1R (insulin like growth factor 1 receptor)
- IL13RA2 (interleukin 13 receptor subunit alpha 2)
- LAPTM4B (lysosomal protein transmembrane 4 beta)
- LEPR (leptin receptor)
- LPL (lipoprotein lipase)
- LUC7L3 (LUC7 like 3 pre-mRNA splicing factor)
- MAGEA11 (MAGE family member A11)
- MET (MET proto-oncogene, receptor tyrosine kinase)
- MLF1 (myeloid leukemia factor 1)
- MOK (MOK protein kinase)
- MYCBP (MYC binding protein)
- NFIB (nuclear factor I B)
- PAICS (phosphoribosylaminoimidazole carboxylase and phosphoribosylaminoimidazolesuccinocarboxamide synthase)
- PCNA (proliferating cell nuclear antigen)
- PGAM1 (phosphoglycerate mutase 1)
- POLG2 (DNA polymerase gamma 2, accessory subunit)
- POLR2I (RNA polymerase II subunit I)
- PRPS2 (phosphoribosyl pyrophosphate synthetase 2)
- RPS11 (ribosomal protein S11)
- RPS4Y1 (ribosomal protein S4 Y-linked 1)
- SDC2 (syndecan 2)
- SERBP1 (SERPINE1 mRNA binding protein 1)
- SERPINE2 (serpin family E member 2)
- SHB (SH2 domain containing adaptor protein B)
- SLC16A3 (solute carrier family 16 member 3)
- SLC16A4 (solute carrier family 16 member 4)
- SLC3A1 (solute carrier family 3 member 1)
- SMURF2 (SMAD specific E3 ubiquitin protein ligase 2)
- STMN1 (stathmin 1)
- TCN1 (transcobalamin 1)
- TGFBR2 (transforming growth factor beta receptor 2)
- TIMM13 (translocase of inner mitochondrial membrane 13)
- TM4SF1 (transmembrane 4 L six family member 1)
- TMEM243 (transmembrane protein 243)
- TOP2A (DNA topoisomerase II alpha)
- TPM1 (tropomyosin 1)
- TUBB (tubulin beta class I)
- TUBG1 (tubulin gamma 1)
- TYMS (thymidylate synthetase)
- UGCG (UDP-glucose ceramide glucosyltransferase)
- VCAM1 (vascular cell adhesion molecule 1)
- WWTR1 (WW domain containing transcription regulator 1)
